Gene list: CPC002 PC3 24H-r(+)-6-bromo-apb-10.0
Species: Homo sapiens
Database: Enrichr library LINCS L1000 Chem Pert
Set type: genes differentially expressed after treatment with a drug or compound
Resource: https://clue.io/

Up-regulated or higher (24):
CPD, GHR, AASS, ABCA1, GRN, CLCNKB, CCR9, SGF29, DNAJC6, NKAPD1, PHKB, CASKIN2, ZWINT, PTGDR, EHD3, HEMK1, ADH5, EDA, CDKN2A, HNRNPH2, CDC14A, TCTN1, CREM, CEP76

Down-regulated or lower (2):
DHRS2, DLEC1
